Organism: Homo sapiens
Source: Harmonizome dataset Tahoe Therapeutics Tahoe 100M Perturbation Atlas
Set type: drug perturbation
Association: gene-drug perturbation associations by differential expression of gene following drug perturbation
Measurement: gene expression by RNA-seq

Increased expression (100):
PEG10, HSP90AB1, COL11A1, THBS1, HSPD1, CDH10, PHIP, PABPC1, GPC3, PGAP1, COL5A2, HSP90B1, ZFAND3, COL3A1, CALR, KDM3A, HNRNPA2B1, APP, NPM1, HNRNPU, HSPA5, PCBP2, POTEF, ADGRL2, RHEB,
PUM1, DMD, RERE, PLPP1, YES1, CXADR, CALU, WDR43, ZEB2, STAG2, USP3, RAD21, ITGAV, ITGB1, SRP54, YWHAE, TMSB4X, STRN3, CSDE1, YWHAZ, ANLN, XPO1, ZNF292, PPP4R1, G2E3,
PTGES3, TPX2, OLA1, ECT2, MKI67, FOXG1, RAI1, ENAH, RASAL2, NEK7, LYPLA1, ADAM9, ATAD2, ANXA5, MEMO1, SUPT5H, MACF1, SRPK2, NCKAP1, UACA, ADGRV1, ACSL3, CKAP5, YBX1, USP9X,
CANX, SFPQ, CENPF, PTPN12, COL1A2, ADGRL3, FIP1L1, ARHGAP15, SNRNP200, TOP2A, SMCHD1, PHF21A, SLC2A3, PDIA6, TBL1XR1, EEF1A1, TSC22D2, DST, PRKDC, LDHA, CERT1, PGK1, SF3B1, EIF4G2, PCDH9

Decreased expression (100):
- TMSB10 (thymosin beta 10)
- HSP90AA1 (heat shock protein 90 alpha family class A member 1)
- GAPDH (glyceraldehyde-3-phosphate dehydrogenase)
- RPLP1 (ribosomal protein lateral stalk subunit P1)
- RPL23 (ribosomal protein L23)
- RPS12 (ribosomal protein S12)
- RPL37A (ribosomal protein L37a)
- CADM2 (cell adhesion molecule 2)
- RPL26 (ribosomal protein L26)
- CNRIP1 (cannabinoid receptor interacting protein 1)
- RPLP2 (ribosomal protein lateral stalk subunit P2)
- RPL37 (ribosomal protein L37)
- RPS19 (ribosomal protein S19)
- RPL35A (ribosomal protein L35a)
- RPL30 (ribosomal protein L30)
- RPS6 (ribosomal protein S6)
- NFKBIA (NFKB inhibitor alpha)
- MT2A (metallothionein 2A)
- RPS21 (ribosomal protein S21)
- PPDPF (pancreatic progenitor cell differentiation and proliferation factor)
- RPS16 (ribosomal protein S16)
- RPL5 (ribosomal protein L5)
- RPS3 (ribosomal protein S3)
- HMGB1 (high mobility group box 1)
- PFN1 (profilin 1)
- RPL28 (ribosomal protein L28)
- TTC3 (tetratricopeptide repeat domain 3)
- RPL11 (ribosomal protein L11)
- RPS17 (ribosomal protein S17)
- GBE1 (1,4-alpha-glucan branching enzyme 1)
- SIPA1L3 (signal induced proliferation associated 1 like 3)
- RPS4X (ribosomal protein S4 X-linked)
- EIF3H (eukaryotic translation initiation factor 3 subunit H)
- RPL36 (ribosomal protein L36)
- NXN (nucleoredoxin)
- BMPR1A (bone morphogenetic protein receptor type 1A)
- CSNK1A1 (casein kinase 1 alpha 1)
- CLIP2 (CAP-Gly domain containing linker protein 2)
- RPS13 (ribosomal protein S13)
- RPL12 (ribosomal protein L12)
- SAMD4A (sterile alpha motif domain containing 4A)
- EIF1 (eukaryotic translation initiation factor 1)
- SREK1 (splicing regulatory glutamic acid and lysine rich protein 1)
- COX4I1 (cytochrome c oxidase subunit 4I1)
- BPTF (bromodomain PHD finger transcription factor)
- RPS27 (ribosomal protein S27)
- CUX1 (cut like homeobox 1)
- GREB1L (GREB1 like retinoic acid receptor coactivator)
- TMTC2 (transmembrane O-mannosyltransferase targeting cadherins 2)
- FAM177A1 (family with sequence similarity 177 member A1)
- REV3L (REV3 like, DNA directed polymerase zeta catalytic subunit)
- PDCD5 (programmed cell death 5)
- PRRC2C (proline rich coiled-coil 2C)
- RPS8 (ribosomal protein S8)
- RPL17-C18orf32 (RPL17-C18orf32 readthrough)
- FTL (ferritin light chain)
- EIF2S2 (eukaryotic translation initiation factor 2 subunit beta)
- HCN1 (hyperpolarization activated cyclic nucleotide gated potassium channel 1)
- CTNNA3 (catenin alpha 3)
- LOC102724023 (glutamine amidotransferase class 1 domain containing 3B)
- RPL13A (ribosomal protein L13a)
- TNRC6B (trinucleotide repeat containing adaptor 6B)
- RPL31 (ribosomal protein L31)
- ID1 (inhibitor of DNA binding 1)
- RPS27A (ribosomal protein S27a)
- FRYL (FRY like transcription coactivator)
- TRIM2 (tripartite motif containing 2)
- FOXO1 (forkhead box O1)
- PTMA (prothymosin alpha)
- ROMO1 (reactive oxygen species modulator 1)
- RPL27A (ribosomal protein L27a)
- S100A9 (S100 calcium binding protein A9)
- CBX3 (chromobox 3)
- HS3ST5 (heparan sulfate-glucosamine 3-sulfotransferase 5)
- RPS23 (ribosomal protein S23)
- MYADM (myeloid associated differentiation marker)
- ADAMTS6 (ADAM metallopeptidase with thrombospondin type 1 motif 6)
- AKAP12 (A-kinase anchoring protein 12)
- ASNS (asparagine synthetase (glutamine-hydrolyzing))
- RPS10 (ribosomal protein S10)
- RBM25 (RNA binding motif protein 25)
- RPL18 (ribosomal protein L18)
- MTHFD1L (methylenetetrahydrofolate dehydrogenase (NADP+ dependent) 1 like)
- HIVEP1 (HIVEP zinc finger 1)
- NDUFA1 (NADH:ubiquinone oxidoreductase subunit A1)
- AFF1 (ALF transcription elongation factor 1)
- RPL34 (ribosomal protein L34)
- CNNM4 (cyclin and CBS domain divalent metal cation transport mediator 4)
- PRPF40A (pre-mRNA processing factor 40A)
- COX6B1 (cytochrome c oxidase subunit 6B1)
- ZNF638 (zinc finger protein 638)
- PRKRIP1 (PRKR interacting protein 1)
- PLOD2 (procollagen-lysine,2-oxoglutarate 5-dioxygenase 2)
- S100A10 (S100 calcium binding protein A10)
- TENM3 (teneurin transmembrane protein 3)
- RBM20 (RNA binding motif protein 20)
- MYO9A (myosin IXA)
- FN1 (fibronectin 1)
- TIMP2 (TIMP metallopeptidase inhibitor 2)
- ATP5F1E (ATP synthase F1 subunit epsilon)

Gene list: Dapagliflozin ((2S)-1,2-propanediol, hydrate)_NCI-H661
Dapagliflozin ((2S)-1,2-propanediol, hydrate) perturbation in NCI-H661 cell line (Tahoe Therapeutics)
